Organism: Homo sapiens
Source: Enrichr library LINCS L1000 Chem Pert Consensus Sigs
Set type: genes differentially expressed after treatment with a drug or compound
Resource: https://maayanlab.cloud/sigcom-lincs/#/Download

Up-regulated or higher (247):
ACAT1, ACAT2, ADAMTS1, ADGRE5, ADGRG6, AKAP12, ALDH8A1, ALPK1, AMDHD2, AMIGO2, AREG, ARHGAP29, ASRGL1, ASS1, ATP5F1D, ATP8B1, BAHCC1, BBOX1, BGN, BHMT, BHMT2, BPHL, BTBD3, C2CD5, C7,
CALD1, CASP2, CCL19, CCNE2, CDC25A, CDC42, CDC45, CDS2, CEACAM5, CLEC11A, CLIC5, CNPY3, CRK, CTBP2, CXCL12, CXCL14, CXCL2, CXCL8, CYCS, CYP3A5, DDX11, DDX39A, DEGS1, DHFR, DIP2A,
DMTF1, DNAJC1, DNAJC12, DOCK4, DTL, DUSP6, EAF2, EEF1E1, EHD3, EIF2S3, EIF5A, ELK3, ENPEP, EPS8, ESR1, EVI2A, EXOSC4, FARP1, FBP1, FBXW12, FEN1, FGB, FGL1, FLT3, FRZB,
FUT1, FXYD2, G0S2, GALNT14, GBA3, GCH1, GDPD5, GINS1, GLYAT, GNG11, GOLGA8A, GOLT1B, GPER1, GREM1, GRINA, GUCY1A1, GULP1, HACD2, HAUS2, HELLS, HGF, HNRNPL, HOXC6, HSPA13, IFRD2,
IGF1, IGFBP4, IKZF1, IL6R, INA, INSR, ITM2C, JMJD6, KLF6, KRT8, L1CAM, LACTB2, LAMP5, LGR4, LONP2, LSM5, LTB, LUM, LXN, LY6E, LYZ, MCAM, MCM4, MCM6, MED13L,
MFGE8, MKKS, MMD, MME, MRPS2, MYBL1, MYH10, MYLK, NAT1, NELL2, NFATC4, NNMT, NOP56, NOX4, NPAS2, NPDC1, NPIPB3, NPY1R, NR2C1, NT5DC2, NUP210, NUTF2, ORC6, OSBPL8, P2RX5,
P3H4, PAK1IP1, PBLD, PCLAF, PCNA, PDE1A, PFKL, PHLDA1, PHTF2, PLAAT3, PLCB4, PLEKHA5, PLIN2, PNN, POLE2, POLG2, POLR1B, POP5, PPARG, PPP1R14B, PPP1R16B, PRPF4, PRR11, PSMB9, PTGDS,
PTS, PXMP2, PYROXD1, RAB29, RAP1GAP2, RARRES2, RBBP8, RBM34, RCAN1, RETREG1, REV1, RGS5, RPN1, RRM2, RUFY3, SDC4, SEMA5A, SFRP1, SINHCAF, SLC12A2, SLC17A3, SLC20A1, SLC39A8, SLC47A1, SLCO4A1,
SNRPB2, SPON2, STUB1, SUV39H1, TAOK1, TAP1, TCF7, TENM4, TFF1, TFPI2, TFRC, THBS1, THBS2, TMBIM4, TMEM176B, TMEM63A, TMPO, TMPRSS3, TNFRSF21, TOB1, TRH, TSNAX, TSPAN12, TSPAN13, TXNDC9,
TYMS, UCP2, UGCG, UGT2B28, UPK3B, UPP1, VCAM1, WASHC4, WFDC1, XRCC2, YWHAB, ZBTB20, ZGPAT, ZNF160, ZNF329, ZNF44, ZNF586, ZNF611, ZNF721, ZNF91, ZW10, ZWINT

Down-regulated or lower (243):
ABLIM1, ACTA1, AHCYL1, AHCYL2, AKR1B10, ALDH3B2, ALOX5AP, ANXA1, ANXA3, APOD, ARMCX2, ATP1A1, ATP7A, BACE2, BASP1, BBOF1, BCAT1, BLVRB, BTG2, CAPG, CASC3, CAV1, CAVIN2, CBX7, CCNB1,
CD14, CD44, CD59, CDA, CEBPB, CKAP4, CLCA2, CLCN3, CLEC2D, CLIC3, COL1A2, COL4A5, COL9A2, CPA3, CREB3L2, CRISP3, CSGALNACT1, CTNNA1, CYBRD1, DAD1, DAPK1, DAZAP2, DDIT4, DDX3Y, DIRAS3,
DLK1, DNAJB6, DNASE1L1, DNMBP, DPYSL3, DRC9, E2F2, EDN3, EFHC2, EGR2, EIF1AY, EIF2AK1, ELL2, ELMO1, ELOVL5, EMP1, ENC1, EPB41L4B, EPHA4, EPHB2, F13A1, F3, FABP7, FAM171A1, FCGBP,
FCGR2C, FCGRT, FLG, FLI1, FLRT2, FMOD, FUCA1, FXYD3, G6PD, GALNT7, GASK1B, GCG, GCNT1, GDE1, GIMAP4, GIMAP5, GLG1, GLUL, GM2A, GMPR2, GOLM1, GPRC5A, GRIA2, GTF3C3, HIPK3,
HMGCL, HPSE, ID1, ID3, IFI27, IFI44, IFI44L, IFITM1, IFITM2, IFITM3, IGF2BP3, IGFBP6, ITGB3, ITM2A, JUNB, KCNMA1, KCNN3, KDM3A, KHNYN, KIF14, KIF1B, KIF20A, KLF4, KLHL41, KRT5,
KRT6A, KRT81, LAMP3, LAPTM4B, LAPTM5, LGALS1, LGR5, LMO3, LRBA, LRIG1, LTBP1, LTBP2, LTF, MAGED2, MALL, MAPK13, MBTPS1, MCTP1, MFSD6, MGP, MLLT11, MMRN1, MRPS16, MTUS1, MYB,
NCF2, NCF4, NIPSNAP1, NKX2-1, NMU, NRN1, OAS2, OLFML2B, OXA1L, P4HA1, PAK1, PAPSS1, PDP1, PFN2, PGAP3, PGD, PI3, PKIA, PKIG, PKP1, PLEKHB1, PLPP3, PMP22, PRDX1, PRKCH,
PRSS8, RAC2, RALB, RARRES1, RBP1, REG3A, RERE, RGCC, RHOBTB3, RNASE1, RNF167, RPS4Y1, RXRA, S100A2, S100A7, S100A8, S100A9, SERPINB2, SFN, SI, SIRT3, SLC16A1, SLC7A11, SLPI, SMARCA1,
SOX11, SOX9, SPOCK1, SPRR1B, SPTBN1, SRC, ST6GALNAC2, STC1, SVIL, TACSTD2, TAL1, TCTN3, TENT5A, TGFBI, TGFBR2, TIE1, TLR4, TMOD3, TNFSF10, TNIK, TNNC1, TPSAB1, TPSB2, TPST2, TSC22D1,
TSPAN5, TSPAN8, TTN, TUBA4A, TUT7, UCHL1, UNC13B, USP13, USP18, VSIG4, VWF, WFDC2, WLS, YBX3, ZFP36L2, ZIC1, ZNF395, ZSCAN31

Gene list: Kakonein
